BRD-K53308430_-666_A375_6.0_h_10.0_um
Homo sapiens, Harmonizome dataset LINCS L1000 CMAP Signatures of Differentially Expressed Genes for Small Molecules

Set type: small molecule perturbation
Association: gene-small molecule associations by differential expression of gene following small molecule perturbation
Measurement: gene expression by L1000 assay

Increased expression (48):
A2M, ALCAM, ALDH1A3, AQP1, ATP1B1, CD24, CD9, CDKN1A, CLIC4, CPB1, CTSZ, DES, DPYSL3, FABP4, FBP1, FHL1, FN1, GDF15, IER3, IGFBP7, IL1RN, KRT18, LDOC1, LGALS1, LGALS2,
MMP7, MYH11, MYOF, NEBL, NMU, NRGN, OLFM4, PCP4, PDGFC, PLBD1, QPCT, S100A4, SDC4, SMAD3, SPP1, SRGN, SYNM, TCTA, TGM2, TIMP3, TM4SF1, TPD52L1, WWTR1

Decreased expression (5):
MRPS2, ZC3HAV1, PLTP, SLC39A14, BEX3
